Organism: Rattus norvegicus
Source: Enrichr library TG GATES 2020
Set type: genes differentially expressed in rat or human cells and tissues after a compound
Resource: https://toxico.nibiohn.go.jp/english/

Genes (234):
Zscan5b, Pttg1, Ehhadh, Sv2b, Kif23, Nim1k, Inhba, Poteml2, Kif20b, LOC100910973, RT1-T24-4, Dlgap5, Glyatl2, Adh4, Cyp3a23-3a1, Tkfc, Ly6e, Cyp1a1, Slco1a4, Ppp1r14a, Crem, Cenpw, Ms4a6a, Spc25, Cenpq,
Mcm6, LOC100911030, Gpnmb, Mbnl3, Mmd2, Bub1b, Smc2, Cyp8b1, RT1-CE1, Ect2, Crat, Sds, Ano7, Tnfrsf9, Ifit3, Ubd, Cebpb, Gsta3, Sult2a6, Gramd2b, Racgap1, Gnai3, Slc9a9, Smoc1, Tspyl4,
Slc6a6, Fam13a, Tcf19, Prkcb, Csrp1, Esco2, Fabp5, Aldh1a1, Ablim1, PRSS43, H2ax, Hmmr, Cyfip2, Angptl4, Cd163, C2h4orf46, Lancl1, Cxcl10, Ube2t, Ttk, Cyp1a2, Alas2, Acmsd, Kif20a, Trim59,
Ptrh1, H2az1, Depdc1, Tmem9, Zfp189, Acsm3, Cybb, ALDR5, Coq10b, Tm7sf2, Paqr9, Slc34a2, Isg15, Plekhb1, Kif22, Ephx1, LOC102547700, Apol7a, Tnfsf13, Ly86, Msmo1, Sdr42e1, Hnrnpa1, Skil, Slc25a12,
Ubash3a, Sbspon, Dio1, Ccnb2, Cyp51, Pbk, Irs3, Idi1, Dscc1, Ncaph, Hibch, Bdh2, Cmtm6, Tbx3, H6pd, Mki67, Slc22a8, Pclaf, Map4k4, GM4961, Lgals3bp, Top2a, Tp53inp2, Pla2g12a, Spc24,
Pklr, Ska1, Rbl1, Ccnd1, Aurkb, Slc27a5, Tmx4, Arhgap11a, Smc4, Ifgga2l1, Ugt2b1, Por, Hyls1, Ccdc77, Hsd17b7, S100a9, Lyst, Akr7a3, Mad2l1, Lox, Tubb6, Acyp2, Asf1b, Ca1, Mvd,
Krt87, Ildr2, Chmp4c, Rt1-ec2, Hamp, Kif11, Eri2, Slc38a2, Kifc1, Gbp7, Onecut1, Parn, Cks2, Rrm1, Aldh1a7, Cdkn3, Shcbp1, Ezh2, Cdca8, Cdca3, LOC501038, Scd, Ccnb1, Sybu, Prc1,
Anxa3, Lgsn, Cenpk, Bub1, Gstm7, Pbsn, Cdk1, Acss2, Ccna2, Selenbp1, Rcan1, Tubb5, Ppm1k, Adgrg2, Aspm, Chd1l, Decr1, Socs2, Reep6, Cdca5l1, Acaca, Gstk1, Fxyd2, Ube2c, RGD1559600,
Fcgr3a, Acat2, Ifrd1, Sqor, Ccne2, Hmgcs1, Slc16a10, Knstrn, Phgdh, Fads2, Stk17b, Cdc20, Abhd2, Cyp7a1, Apoa4, Parpbp, Tacc3, Slfn3, Sack1d, LOC100912041, Stbd1, Rsad2, Sqle, Nusap1, Alox15,
Fcer1g, Fmo1, RT1-S3, Fcna, Aurka, Nuf2, Plk1, Cenpf, BCL2A1A

Gene set: 3d SS
